# Single-Cell Thymic Inkt Hivep3 GSE152786 1

Organism: Mus musculus
Source: Enrichr library RNAseq Automatic GEO Signatures Mouse
Set type: genes differentially expressed between conditions of a GEO RNA-seq study

Up-regulated or higher (250):
1700029F12Rik, Ccr9, Acod1, Acsm2, Acta2, Adamts20, Adarb1, Adgrl2, Adgrl3, Adh1, Adipoq, Ahsg, Ajuba, Ak7, Akap6, Akr1b8, Akr1c18, Amot, Ankrd40cl, Ankrd63, Apoo-ps, Arg1, Arg2, Arhgap24, Arhgap29,
Art2a, Art2b, Ass1, Atp1a3, Atp8a2, B230217C12Rik, Bambi-ps1, Barx2, Bex1, C130074G19Rik, Cadm4, Calhm5, Calr4, Caly, Ccdc42, Cd4, Cdc42bpa, Cdkn2a, Cfap20dc, Chd5, Chdh, Cimip2b, Cimip4, Ckb, Cldn5,
Clstn3, Cped1, Cracdl, Cripto, Csf1, Cthrc1, Dhrs3, Dlk1, Dnaaf11, Drosha, Dsg3, Duoxa1, E030018B13Rik, Emp1, Erdr1x, Esyt3, Fam167a, Fam20a, Fam240a, Fam89b, Fbln1, Fxyd4, GM10702, Gm11688, Gm12353,
Gm13653, Gm14308, Gm14371, Gm19125, Gm20422, Gm44503, Gm4767, Gm5590, Gm7153, Gm973, Gnb4, Gng12, Gpnmb, Gpr25, Gpx7, Grb10, Grhl1, Grik5, H1f0, H2ac13, H2ac4, H2bc3, H2bc9, H3c3, H3c8,
Hbb-bs, Hbegf, Hc, Heg1, Hes1, Hrh4, I830077J02Rik, Icos, Ier3, Igf2, Igfbp7, Ighv1-81, Ighv1-83, Ikzf4, Il13, Il17rb, Il22b, Il4, Impg1, Inava, Inppl1, Iqck, Irs1, Kctd17, Khdrbs3,
Kirrel3, Klra10, Klra9, Lgals3, Lmo1, Lmo4, Lrrc46, Lrrc49, Lrrc66, Lztfl1, Mapk10, Mapk13, Mid1, Mlf1, Moxd1, Mrc2, Mrgprx3-ps, Mtus1, Mtus2, Mucl3, Myl10, Myo6, Nav2, Nfam1, Ninj2,
Nipal1, Nme9, Nmur1, Nos1, Nos1ap, Npas2, Nqo1, Nrp1, Nsg1, Nxpe1-ps, Obscn, Ociad2, Or7a41, P2rx7, Padi1, Paqr8, Parm1, Pcdhga8, Pcdhgb2, Pcsk1, Pde7b, Pdlim4, Perp, Pgam2, Phldb1,
Pkdcc, Pla2g7, Plac8, Plaur, Pls1, Plxdc1, Plxnd1, Pnma2, Ppp1r1b, Prdm5, Prg4, Prss23, Prss32, Pstpip2, Ptgr1, Ptprb, Rab15, Rab27b, Rapgef3, Rell2, Rnf144b, Robo1, Rora, Rprml, S100a3,
S100a5, Samd13, Sash1, Satb1, Scn11a, Selenom, Septin8, Sh3bp4, Slamf9, Slc15a1, Slc1a6, Slc22a3, Smpdl3b, Smtn, Sparc, Spon2, Srgap1, St8sia6, Stkld1, Susd1, Tceal3, Tenm1, Tesc, Tex2, Tex26,
Tex35, Tgfb3, Tgm3, Thbs1, Thsd4, Tiam1, Tmem267, Tmem40, Tmigd3, Tmod1, Tnfsf11, Tnfsf4, Tns3, Tspan31, Ttc39c, Ttll9, Tuba8, Ugcg, Vax2, Vdr, Vill, Wfdc18, Wipf3, Zbtb16, Zbtb34

Down-regulated or lower (250):
Cx3cr1 Il15 Klrh1 Ighv1-23 Igkv9-120 Glipr2 Serp2 Arl10 Ccl5 Iglc2 Daglb Igkv2-109 Als2 Me3 Cebpd Adamts14 Tmem163 Mei1 Ighg2b Dapl1 Cd63 Gm5127 Prr7 Hspa1b Mcoln3
Scimp Trbv19 Prss2 Dab2ip Atp1b1 Prss50 Chst2 Napsa Ms4a4c Ifitm2 Tyrobp Mab21l2 Niban2 Zfp768 Pcdhga7 Clnk Rom1 Wdr95 Ccr8 Slc9a7 Cnih3 Rerg Ckm Klrb1f Ctxn1
Aif1l Cxxc5 Ccl8 Npas4 Tmed1 Fcer1g Notum Afdn Afap1l1 Gm12253 Gpr141 Pim2 Arap3 Trib2 Klhdc2 Lzts1 Foxl1 Trbj1-5 Kcnj8 Tdrp Ccr5 C1qtnf6 Tigit Ccl19 Sh2d1b2
Tnfsf8 Klra7 Cd247 Pilrb1 Tmem171 Plscr1 Eomes Cd24a Poc1a Gm31520 Klrb1a Il9r Mag Sostdc1 Gzmc Iglv2 Pygl Ttbk1 BC035044 Tmem51 Sell Il2 Miga1 Palm Itgad
Il6st Ccl4 Cyp11b2 Trbv17 Ubash3b Igdcc3 Agpat4 Trgv7 Cd79b Spaca9 S100a4 Nfil3 Klra1 Trav13n-4 Ccl1 Pnmt Ecm1 Ahr Gzmk Hs3st3a1 Sncg Il10ra Arnt2 Ighd Crtam
Plod2 Gm42791 Hsd17b13 Itm2a Rapgef4 Nebl Mapk12 H2-Ob Camk2b Klhl30 Egln3 Tmem108 Gm10684 Trav13-2 Kit Jaml Batf3 Ptger3 Cd8a Lyn Icosl Igha Igkv13-85 Chst3 Gm19587
Pilrb2 Tsc22d1 Cercam Dkk2 Ca2 Spry4 Scart2 Cyp2j6 Klri2 Ccl6 Ypel1 Trbv12-2 Zfp781b Glis1 Ptger2 Adgrb2 BC005561 Klf12 Hba-a1 Tmcc3 Xcl1 Cdk5rap1 Cd7 Klra5 Trbv12-3
Dbn1 Tmem121b Igkv12-44 Plscr4 Cxcl10 Vegfc Tnni1 Aebp1 P3h4 Gpr160 Ccdc180 Reck Wfdc17 Aif1 Rab39a Selenbp1 Bhlhe41 Gas7 Cldn10 Kif19a Gpr153 Arhgap20 Plcg2 Mcoln2 Cd244a
Ikzf2 AB124611 Irag2 Olfm1 Otof Fbn2 Sh2d1b1 Slc43a1 Cldnd1 Htra3 Neurl2 Edaradd Frmpd3 Stac Rassf6 6430548M08Rik Aoah H2-Q2 Gm17951 Dlg5 Ncr1 Gal Gcsam Mpp4 Cdh1
Sox5 Lyl1 Lmntd1 Lat2 Slc17a9 Gstm1 Klri1 Alcam Epcam Olig3 Pou2af1 Itga4 Itgax Rnf216 RP24-77E13.10 Tnp2 2900026A02Rik Hacd1 Adk Sema6d Gpr15 Nherf2 Snx9 Klrb1 Nrg2

Study: GSE152786
